CRCGN011_HEPG2_24H:N01
Homo sapiens, Harmonizome dataset Carcinogenome Chemical Perturbation Carcinogenicity Signatures

furan 38.0 um perturbation at 24 h in HEPG2 (Carcinogenome)

Set type: small molecule perturbation
Association: gene-small molecule perturbation associations by differential expression of gene following small molecule perturbation
Measurement: gene expression by L1000 assay

Increased expression (49):
- C2CD2 (C2 calcium dependent domain containing 2)
- PNKP (polynucleotide kinase 3'-phosphatase)
- E2F2 (E2F transcription factor 2)
- RPP38 (ribonuclease P/MRP subunit p38)
- TLR4 (toll like receptor 4)
- CBR3 (carbonyl reductase 3)
- RPL39L (ribosomal protein L39 like)
- LCN2 (lipocalin 2)
- PSME2 (proteasome activator subunit 2)
- RALB (RAS like proto-oncogene B)
- PARP1 (poly(ADP-ribose) polymerase 1)
- SSBP2 (single stranded DNA binding protein 2)
- FASTKD5 (FASTK mitochondrial RNA regulator 5)
- CTSL (cathepsin L)
- HMGA2 (high mobility group AT-hook 2)
- ADAT1 (adenosine deaminase tRNA specific 1)
- ZFYVE16 (zinc finger FYVE-type containing 16)
- CCNF (cyclin F)
- CDC45 (cell division cycle 45)
- CLPX (caseinolytic mitochondrial matrix peptidase chaperone subunit X)
- ZNF324 (zinc finger protein 324)
- GNA13 (G protein subunit alpha 13)
- YTHDF3 (YTH N6-methyladenosine RNA binding protein F3)
- ELF2 (E74 like ETS transcription factor 2)
- MAP4K3 (mitogen-activated protein kinase kinase kinase kinase 3)
- CRYZ (crystallin zeta)
- SEC16A (SEC16 homolog A, endoplasmic reticulum export factor)
- ZNF589 (zinc finger protein 589)
- ANKRD10 (ankyrin repeat domain 10)
- IDH3G (isocitrate dehydrogenase (NAD(+)) 3 non-catalytic subunit gamma)
- MTX1 (metaxin 1)
- ZNF516 (zinc finger protein 516)
- CTNNAL1 (catenin alpha like 1)
- POLG2 (DNA polymerase gamma 2, accessory subunit)
- NFATC4 (nuclear factor of activated T cells 4)
- PLSCR3 (phospholipid scramblase 3)
- PIK3R4 (phosphoinositide-3-kinase regulatory subunit 4)
- GLCE (glucuronic acid epimerase)
- OCRL (OCRL inositol polyphosphate-5-phosphatase)
- ANKRA2 (ankyrin repeat family A member 2)
- GNAI1 (G protein subunit alpha i1)
- MACIR (macrophage immunometabolism regulator)
- BAD (BCL2 associated agonist of cell death)
- STX11 (syntaxin 11)
- GATA2 (GATA binding protein 2)
- TMED7 (transmembrane p24 trafficking protein 7)
- MAP3K1 (mitogen-activated protein kinase kinase kinase 1)
- ACSL1 (acyl-CoA synthetase long chain family member 1)
- KIF1B (kinesin family member 1B)

Decreased expression (40):
IARS2 CDC20 SLC7A5 CCNB2 PPP2R3C LDHD USP6NL SCAND1 ST6GALNAC2 CHMP4B ADI1 NGRN NVL GNAS PCK2 IFRD2 EDEM1 NR2F6 ZW10 RBM34 STAMBP NUCKS1 LAMB3 CNIH4 SNX11
BUB1B CTSZ CDCP1 CCDC51 RGS2 PPP2R5E DDIT4 CLDN7 SMARCD2 ARHGEF17 SHARPIN BAG6 CTSD KIF4A TCEAL4
